# GSE258991 5 V 2 ENZALUTAMIDE HUMAN

Organism: Homo sapiens
Source: Enrichr library RummaGEO DrugPerturbations 2025
Set type: genes differentially expressed after treatment with a drug or compound
Resource: https://rummageo.com/

Up-regulated or higher (1450):
A1BG, ABCA12, ABCC5, ABCG1, ABHD10, ABHD12, ABHD14A, ABHD14A-ACY1, ABHD14B, ABHD16A, ABHD4, ABHD6, ABR, ABTB1, ABTB2, ABTB3, ACADM, ACADVL, ACAP2, ACER2, ACKR3, ACOT2, ACP3, ACP5, ACSL1,
ACTN4, ACVR1B, ADAM10, ADAMTS1, ADAMTSL1, ADCYAP1, ADGRF4, ADH5, ADRA2A, AGBL3, AGFG2, AGPS, AGR3, AGXT, AHDC1, AIDA, AK3, AK4, AK5, AKIP1, AKTIP, ALCAM, ALDH3A2, ALDH3B2, ALDH4A1,
ALDOC, ALG2, ALG3, ALOX15, AMACR, AMIGO1, AMIGO2, AMOTL1, ANKDD1A, ANKRD12, ANKRD13A, ANKRD34A, ANKRD37, ANKZF1, ANXA11, AP1G1, AP1M2, AP2A2, AP2M1, AP3B2, AP5Z1, APLP1, APLP2, APP, AQP3,
ARB2A, ARFGAP3, ARHGAP45, ARHGAP5, ARHGAP6, ARHGEF40, ARHGEF9, ARID5B, ARL6IP5, ARL8B, ARLN, ARMCX3, ARPC2, ARRDC3, ARRDC4, ARV1, ASPHD1, ASS1, ATE1, ATG16L1, ATG3, ATP11C, ATP13A4, ATP1B1, ATP6AP1,
ATP6AP2, ATP6V0B, ATP6V0D1, ATP6V0E1, ATP6V0E2, ATP6V1A, ATP6V1H, ATP7A, ATP8A1, ATP9A, ATPAF2, ATRN, B2M, B3GNT6, B4GALT7, BABAM1, BAIAP2L1, BAMBI, BANK1, BARD1, BBC3, BBLN, BBS2, BCAS4, BCL11B,
BCL2L13, BEX2, BEX3, BEX4, BEX5, BHLHA15, BHLHE40, BLCAP, BLOC1S5, BMP7, BNIP3, BNIP3L, BOK, BRK1, BROX, BSG, BSN, BTBD1, BTG1, BTG2, BTN2A2, BTNL9, C11orf71, C17orf107, C17orf58,
C18orf32, C1orf115, C1orf21, C1orf216, C1QTNF6, C1R, C1RL, C5orf15, C6orf89, CA12, CA2, CA9, CAAP1, CABP4, CACNB1, CACUL1, CADPS2, CALB2, CALD1, CALM1, CALM3, CALML4, CAMK1D, CAMK2B, CAMK2D,
CAMK2N1, CAMK2N2, CAMKV, CAMLG, CANX, CAPN2, CAPN5, CAPSL, CASC3, CASQ1, CASTOR1, CASZ1, CC2D2A, CCDC107, CCDC169-SOHLH2, CCDC183, CCDC28B, CCDC47, CCDC80, CCDC85A, CCDC88B, CCDC9B, CCNG2, CCP110, CCPG1,
CCSER2, CD151, CD163L1, CD164, CD24, CD27, CD59, CD63, CD68, CD82, CDC37L1, CDHR1, CDIP1, CDK14, CDK18, CDK19, CDK8, CDPF1, CDR2L, CEBPG, CEMIP2, CEP126, CERS4, CES3, CFAP96,
CHLSN, CHPF, CHPT1, CHST15, CIB1, CIB2, CIB4, CILK1, CIMAP3, CIRBP, CITED2, CKMT1B, CLCN3, CLCN7, CLDN3, CLDN4, CLEC11A, CLK3, CLN5, CLSTN2, CLSTN3, CLUL1, CMPK1, CNOT11, CNPPD1,
COA3, COA5, COG1, COG6, COL16A1, COL22A1, COL3A1, COL6A1, COL9A3, COPB2, COQ10B, COQ8A, COXFA4, COXFA4L2, CPA6, CPE, CPEB2, CPEB4, CPNE4, CPT1C, CPTP, CRACR2B, CRAT, CRBN, CREB3L1,
CREB3L4, CREBL2, CREBRF, CRELD1, CRIP2, CRISP3, CRYAB, CRYBG1, CRYL1, CSRNP3, CTSD, CTSF, CTSH, CTSL, CUTA, CXCL16, CXXC5, CYB561, CYB561A3, CYB5D2, CYB5R1, CYP2J2, CYP51A1, DAB2, DACH1,
DAPK3, DBNDD2, DCAF10, DCAF5, DDAH1, DDIT3, DDIT4, DDOST, DDR1, DECR1, DENND2B, DENND4C, DGKD, DHRS1, DHRS13, DHRS3, DHRS7, DIAPH2, DIO3, DIPK1A, DIRAS2, DLGAP4, DMKN, DNAAF5, DNAJB12,
DNAJB14, DNAJB2, DNAJB9, DNAJC18, DNAJC4, DNAJC5, DNASE1L3, DNASE2, DNPH1, DOCK10, DOCK4, DOK4, DOP1B, DORIP1, DPP7, DRC9, DTWD1, DUSP10, DUSP4, DUSP5, DXO, DYM, DYNLT2B, DYNLT4, EAF1,
ECHDC2, EDEM2, EEF1A2, EEF2, EEIG1, EEPD1, EFCAB14, EFCAB5, EFCAB7, EFCC1, EFHC2, EFNA1, EFNA3, EFNB1, EFNB2, EFR3A, EGFL7, EGFR, EGLN1, EID1, EIF2AK1, EIF2AK3, EIF2B5, EIF2D, EIF3L,
EIF4A2, EIF4E3, EIF4G3, ELAVL2, ELF3, ELMO3, EMC3, EML2, ENC1, ENO2, ENPP4, ENPP5, ENTPD2, EPHA10, EPHX1, EPM2AIP1, ERBB2, ERCC4, ERGIC3, ERN1, ERO1A, ETS2, EYA2, FAM107B, FAM120AOS,
FAM174A, FAM174B, FAM219A, FAM219B, FAM220A, FAM228B, FAM229B, FAM3A, FAM3D, FAM43B, FAM47E-STBD1, FAM8A1, FBXL16, FBXL20, FBXO9, FDCSP, FGF13, FHIT, FIBCD1, FKBP10, FKBP1A, FLOT2, FMNL2, FN1, FN3K,
FOSL2, FOXO3, FTH1, FTO, FUCA1, FUZ, FYTTD1, FZD1, FZR1, GAA, GABARAPL1, GABARAPL2, GADD45A, GADD45G, GALNS, GALNT14, GALNT18, GALNT2, GALNT3, GASK1B, GATA2, GATD3, GCHFR, GCLM, GDAP1,
GDE1, GDF15, GDI1, GDPD1, GDPD5, GGT1, GHITM, GIT2, GJB1, GKN1, GLB1, GLS2, GLT8D1, GLYAT, GLYATL2, GLYATL3, GNAI1, GNB5, GNG4, GNPDA1, GNPTAB, GNPTG, GNS, GOLGA8A, GOLIM4,
GOLM2, GOLPH3L, GPD2, GPNMB, GPR137B, GPR160, GPRIN1, GPRIN2, GPT, GPX4, GRAMD1A, GRAMD1C, GRHL2, GRIN3A, GRINA, GRN, GSK3B, GSN, GSTA4, GSTK1, GSTM3, GTF2B, GTF3A, GUCY1A2, HACD3,
HACL2, HBP1, HBQ1, HDAC5, HDHD2, HELZ2, HERPUD1, HEXB, HEXIM2, HIBADH, HID1, HINT3, HLA-A, HLA-B, HLA-C, HLA-E, HLA-F, HLTF, HMOX1, HOXA10, HOXA11, HOXC4, HOXC6, HOXC9, HPN,
HRNR, HS3ST1, HSD3B7, HSDL2, HSF1, HTD2, HTR3A, ICA1, IDH2, IDS, IER5L, IFI35, IFI6, IFNGR2, IFT20, IFT70A, IGBP1, IGFBP3, IGSF21, IGSF3, IKZF3, IL10RB, IL17RC, IL1RN, IL32,
IL6ST, ILK, IMMP2L, INAVA, ING4, INPP5J, INSIG1, INSIG2, IQANK1, IQCJ-SCHIP1, IRF2, IRF2BP2, IRF2BPL, IRF6, IRX3, ISG20, ISYNA1, ITGA9, ITM2B, ITM2C, ITPR1, ITPRID2, IVD, JMY, JUN,
JUP, KATNAL2, KCNC4, KCND3, KCNG1, KCNIP3, KCNK5, KCNMA1, KCNN2, KCNQ1, KCNQ2, KCTD12, KCTD13, KDM3A, KDM5B, KDSR, KIAA0319L, KIAA1191, KIAA1217, KIF16B, KIF5B, KIF9, KIFAP3, KIFC2, KLF10,
KLHDC8A, KLHL12, KLHL35, KLHL9, KLK4, KLKB1, KRABD2, KRT18, KRT32, KRT36, KRTAP11-1, LAMP1, LAMP2, LAMTOR3, LAMTOR4, LAMTOR5, LAPTM4B, LARP6, LASP1, LDAF1, LEF1, LGALS1, LGALS3BP, LGALS4, LGMN,
LHPP, LIFR, LITAF, LIX1L, LMAN1, LMAN1L, LMBRD2, LMNB2, LMO4, LMTK1, LNPK, LOC102724023, LOC112694756, LONP1, LPCAT3, LPCAT4, LPIN3, LPL, LRATD1, LRATD2, LRBA, LRP10, LRRC24, LRRC8D, LRRN1,
LRRTM4, LYPLA1, LYRM1, LZTS3, MACIR, MAGEA3, MAGEA6, MAGED1, MAGEF1, MAML3, MAN1A2, MAN1B1, MAN2B1, MAN2B2, MANBA, MAOA, MAP3K13, MAPK13, MAPK8IP2, MAPT, MARCHF11, MARVELD2, MB, MBLAC2, MBOAT7,
MCC, MCF2L, MDK, MECP2, MED12L, MED30, MEF2D, METAP2, MFSD1, MGLL, MGMT, MGST3, MIB2, MICU2, MID2, MIEF2, MIEN1, MINDY1, MIS12, MKNK2, MKRN2, MLF1, MLXIP, MMAB, MMEL1,
MMP12, MMP24, MMP24OS, MMUT, MNMIP1, MOAP1, MOGAT1, MORN4, MPG, MPP7, MRGPRE, MRPL34, MSI2, MSMO1, MSX2, MTA1, MTARC1, MTFR1L, MTSS1, MTSS2, MUL1, MXI1, MXRA8, MYCBP2, MYLK,
MYO5B, MZB1, N4BP3, NAA20, NAALAD2, NAALADL2, NADSYN1, NANOS3, NAP1L2, NAP1L3, NAPEPLD, NATD1, NCBP2AS2, NCR3LG1, NDEL1, NDRG1, NDUFA3, NDUFAF6, NDUFB2, NDUFB5, NDUFB9, NEBL, NECAB3, NECTIN4, NEDD9,
NEK6, NENF, NEXMIF, NFASC, NFE2L1, NFKB1, NFKBIZ, NFRKB, NGEF, NGRN, NHERF1, NHS, NHSL1, NHSL3, NICN1, NIPSNAP1, NIPSNAP3A, NKX6-1, NLGN1, NME3, NMNAT2, NMRK1, NOA1, NOP10, NOP53,
NOTCH3, NOVA1, NPAS2, NPC1, NPDC1, NPTN, NR1H2, NR3C2, NR4A1, NRCAM, NRXN3, NSF, NTNG2, NUCB2, NUDT14, NUP54, NWD1, NXN, OAT, OAZ2, OCIAD1, OCLN, OCRL, ODAM, ODR4,
OGDHL, OGFOD2, OPRK1, OR51E1, ORAI3, ORMDL1, ORMDL3, OSBPL2, OSR2, OTULINL, OVOL1, OXLD1, P2RX7, P3H4, P4HA1, P4HB, P4HTM, PACSIN2, PAIP2, PALMD, PARP10, PARP3, PARP4, PAX1, PBX4,
PBXIP1, PCBD1, PCBP4, PCDH1, PCED1A, PCMTD1, PCMTD2, PCP4, PCSK1N, PDCD10, PDCD6, PDE4DIP, PDGFA, PDGFB, PDIA2, PDIA3, PDLIM1, PDLIM3, PDRG1, PDZD7, PDZD8, PDZK1IP1, PDZRN3, PEF1, PEX11A,
PEX19, PEX2, PEX6, PFKFB4, PFKP, PFN2, PGAM4, PGK1, PGM1, PGPEP1, PGRMC2, PHF12, PHF21A, PHLDA2, PHPT1, PHYH, PHYHIPL, PHYKPL, PIAS2, PIGP, PIGT, PIK3C3, PIK3IP1, PIK3R1, PIK3R3,
PIM3, PIP5K1C, PKIB, PLA2G12A, PLA2G4A, PLA2G4D, PLCB1, PLCB2, PLCD1, PLD3, PLEKHB1, PLEKHF1, PLIN4, PLOD1, PLP2, PLPP2, PLPP4, PLPP6, PLPPR2, PLS1, PNKD, PNPLA8, POLD4, POMT1, PPARG,
PPCS, PPIC, PPP1R16A, PPP1R2, PPP1R35, PPP1R37, PPP1R3F, PPP2R5A, PPP2R5B, PPP3CA, PRAME, PRDX5, PREX1, PRICKLE1, PRKAB1, PRKACB, PRKCSH, PRMT6, PRMT9, PRPF38B, PRSS8, PSKH1, PSMF1, PTDSS2, PTGER3,
PTGFRN, PTGR1, PTGS1, PTPN3, PTPRF, PTTG1IP, PWWP3B, PYCR2, PYGB, PYGO1, RAB20, RAB24, RAB26, RAB27B, RAB2A, RAB2B, RAB37, RAB39B, RAB3A, RAB3C, RAB40B, RAB6B, RABAC1, RAD23B, RAP1B,
RAP1GAP, RAP1GDS1, RASAL3, RASSF3, RASSF7, RB1CC1, RBKS, RBM24, RBM47, RCAN2, RCN1, REEP1, REEP5, REEP6, RELL2, REPS1, RERE, RETREG1, RETREG2, RETSAT, REXO2, RGS14, RGS17, RGS18, RHBDL2,
RHEB, RHOB, RHOBTB3, RHOC, RHOV, RHPN2, RIDA, RIMKLA, RIMS4, RIN2, RINL, RIOK3, RLF, RMDN3, RNASE1, RNASEH2A, RNASEK, RNASET2, RNF103, RNF11, RNF128, RNF13, RNF130, RNF135, RNF144B,
RNF149, RNF150, RNF19A, RNF2, RNF208, RNF223, RNF24, RNF32, RNF43, RNF6, RNF7, RO60, ROMO1, ROPN1, RORC, RPL17-C18orf32, RPL18A, RPL21, RPL26, RPL27A, RPL29, RPL3, RPL35A, RPL39, RPL8,
RPLP2, RPP38, RPS19, RPS2, RPS8, RRAGA, RRAGB, RRM2B, RSBN1, RSL24D1, RSPRY1, RSRP1, RTL8C, RTN1, RTN4, RTN4RL1, RUFY4, RUNDC3A, RUNX2, RWDD2B, RXRA, S1PR3, SAMD4A, SAMD8, SARS1,
SAT2, SCAMP4, SCAMP5, SCARB2, SCD, SCGB1D1, SCGN, SCNN1A, SCNN1B, SCPEP1, SDC2, SDC4, SDCBP2, SDF2, SDHAF1, SDHAF4, SEC11A, SEC14L2, SEC22B, SEC62, SECISBP2L, SELENOF, SELENOM, SELENOS, SELENOT,
SEMA3C, SEMA3F, SEMA4B, SEMA5A, SEMA6D, SEPHS2, SEPTIN11, SERF1A, SERINC2, SERINC3, SERINC5, SERP1, SERPINH1, SERPINI1, SESN1, SESN2, SESN3, SEZ6L2, SFTPA2, SFXN3, SFXN4, SGK3, SGMS1, SGPL1, SGPP1,
SGSM3, SH3BP4, SH3BP5, SH3GLB1, SHARPIN, SHB, SHFL, SHH, SHISA4, SHROOM3, SIAH2, SIL1, SIPA1L3, SIRT2, SIRT5, SKAP2, SLC11A1, SLC12A6, SLC16A14, SLC17A4, SLC18B1, SLC1A1, SLC22A14, SLC22A17, SLC22A23,
SLC25A1, SLC25A36, SLC25A46, SLC27A2, SLC27A5, SLC33A1, SLC35A2, SLC35A5, SLC35F3, SLC37A1, SLC37A3, SLC38A1, SLC38A9, SLC39A10, SLC39A8, SLC41A2, SLC41A3, SLC43A2, SLC44A1, SLC44A3, SLC44A4, SLC50A1, SLC60A1, SLC67A1, SLC71A1,
SLC7A8, SLC9A1, SLC9A7, SLC9D1, SLFN5, SLPI, SMAD2, SMAD3, SMARCD3, SMDT1, SMIM10L2B, SMIM14, SMIM22, SMIM29, SMIM7, SMKR1, SMOX, SMPD1, SMYD2, SMYD3, SNAP91, SNX13, SOD3, SOWAHB, SOX13,
SOX9, SP100, SP6, SP8, SPCS1, SPINT1, SPINT2, SPPL2A, SPRING1, SPTSSA, SQSTM1, SRMS, SSH2, SSR4, ST13, ST20-MTHFS, ST3GAL5, ST6GALNAC4, ST6GALNAC5, ST7L, ST8SIA4, STAP2, STARD3, STAT5A, STBD1,
STC2, STIM1, STK24, STX10, STX12, STX3, STX4, STXBP1, STXBP2, STXBP5L, STXBP6, SUCO, SUGCT, SULT1A1, SUMF1, SURF1, SURF6, SUSD2, SUSD4, SUSD6, SWI5, SYBU, SYCP2, SYF2, SYS1,
SYT17, SYT4, SYT7, SYTL1, TAF7, TANGO2, TAPBP, TARBP1, TAX1BP1, TBC1D8, TBC1D9, TBC1D9B, TBKBP1, TBL1XR1, TBPL1, TC2N, TCEA1, TCEAL4, TCEAL6, TCEAL9, TCP11L1, TDP2, TDRKH, TEF, TENM2,
TESK2, TFDP2, TFF1, TFPT, TGFBR3, THAP8, THRSP, TINF2, TJP1, TJP3, TK2, TKT, TLCD4, TLE1, TLE6, TLN2, TM2D1, TM2D3, TM4SF1, TM9SF1, TMBIM1, TMC4, TMC5, TMED10, TMED3,
TMED4, TMED5, TMED9, TMEM106B, TMEM116, TMEM129, TMEM140, TMEM144, TMEM150A, TMEM154, TMEM165, TMEM167B, TMEM170A, TMEM184B, TMEM184C, TMEM219, TMEM230, TMEM238L, TMEM243, TMEM248, TMEM25, TMEM42, TMEM59, TMEM59L, TMEM63C,
TMEM74B, TMEM80, TMEM87A, TMEM9B, TMOD1, TMOD2, TMSB4X, TMX4, TNFAIP1, TNFRSF10D, TNFRSF12A, TNFSF12, TNFSF13, TNIP1, TNPO2, TOB1, TOB2, TOLLIP, TOX3, TP53INP1, TPPP, TRADD, TRAK2, TRAM1, TRAPPC6A,
TREX1, TRIB1, TRIB2, TRIM38, TRIM4, TRIM45, TRIM68, TRIP6, TRIQK, TRPV6, TSC22D1, TSC22D3, TSC22D4, TSEN34, TSLP, TSPAN1, TSPAN15, TSPAN3, TSPAN6, TSPAN7, TSPO, TSPYL2, TSTD1, TTC19, TTC3,
TTC33, TTC39A, TTLL1, TUBA4A, TUBG2, TUSC1, TXNDC15, TXNIP, UAP1L1, UBA5, UBAC2, UBE2D4, UBFD1, UBL3, UBTD1, UBXN4, UFM1, UMAD1, UNC13C, UNC5B, UPK3A, UQCC5, UQCR11, URGCP, USP11,
USP36, USP54, VAPA, VAT1, VAV3, VCF1, VEGFA, VGF, VGLL4, VHL, VOPP1, VPS36, VPS37B, VSIG2, VTCN1, VWA1, WASF3, WBP1L, WBP2, WDR11, WDR24, WDR26, WDR45B, WFS1, WLS,
WNK2, WNT5A, XAGE1A, XBP1, YPEL2, YPEL3, ZBED8, ZBTB21, ZBTB41, ZBTB47, ZC4H2, ZDHHC11B, ZDHHC9, ZFAND3, ZFAND5, ZFAND6, ZFHX4, ZFP36L1, ZFP62, ZFTRAF1, ZFYVE9, ZG16B, ZMAT3, ZMPSTE24, ZMYND12,
ZNF133, ZNF25, ZNF250, ZNF428, ZNF436, ZNF444, ZNF454, ZNF462, ZNF467, ZNF492, ZNF503, ZNF524, ZNF579, ZNF580, ZNF581, ZNF622, ZNF629, ZNF703, ZNF704, ZNF706, ZNF862, ZP3, ZSCAN18, ZSCAN30, ZYX

Down-regulated or lower (1636):
EXOSC9, RPS6KA3, BRI3BP, SCLT1, TUBGCP2, PHACTR2, APOD, CHD1L, CDK4, CSE1L, ASPH, CTPS2, ZCWPW1, GSR, MRPL42, C8orf48, PAIP2B, RRM1, KANSL1, GRHL1, SEMA6A, SLC25A21, DGCR8, HNRNPR, C9orf152,
UBE2J1, HNRNPF, PPIG, CKAP2L, DEK, ADAR, CD320, HLF, NT5DC3, MYO1B, PSMB5, CNOT10, AGR2, DTNB, MRPL53, FIGN, OGFRL1, UGT2B4, ETAA1, NXF2, RNGTT, SCARB1, FKBP4, HDAC2, BUB1B,
STEAP1, H2AC7, CCDC167, EPB41L2, PITRM1, CBX3, TYMS, C6orf52, PSRC1, ACACB, CENPF, IGF2BP3, UTY, ANKLE2, CDCA5, CCNA2, ZNF43, ABCF2, ERVK3-1, GREB1, SRPK1, IFITM1, TPP2, IQGAP2, TPD52L1,
TACC1, ACOT7, EIF2B3, NRGN, PUS3, GALNT15, E2F1, IGSF9, SYNCRIP, TESC, FBRSL1, CEP131, SENP1, CENPE, LSM4, MYCBP2, NVL, F5, SYDE2, MYO19, LAS1L, C12orf57, LNPEP, STARD4, MMP1,
FIRRM, DCAF6, HMGCR, CCNF, POLR1A, SNF8, CDK1, TMA16, ALMS1, ELOVL5, FAR1, TBC1D4, GNB4, CTPS1, MACROD1, TSR1, NOL10, CEP350, AOX1, FANCB, ROBO3, ANLN, PCNX3, PARP2, BEND3,
PRC1, POLA1, ARHGEF26, AK1, BLVRA, OIP5, UHRF1, ZDHHC2, LYAR, CNTNAP3B, UCHL1, PSMD11, PYCR3, TEDC1, RDH11, LIN9, RBM25, ZNF724, AHCTF1, MYBL2, H2AC11, MTR, GNMT, HROB, SLC71A2,
E2F6, KNL1, REEP4, HES4, FEN1, TMEFF2, SH3D19, NKX3-1, ASPM, PTTG1, MTAP, RBBP7, TEAD4, TIMCC, TMEM79, SLC25A3, SCAF11, PDCD5, PAWR, UCK2, INTS7, CLSPN, C1orf116, CCNB1, ESCO2,
ZNF506, KPNA2, CIAO2A, HMGN5, LY6E, SMARCD1, LAMC1, ZNF749, NPPC, WRN, AUP1, DNTTIP2, SLC25A19, DGKH, KANK2, POLE4, ZC3H14, ZNF787, FBXO5, GUCY1A1, MAP9, ATG5, H2BC4, ALPK3, ZNF726,
CCAR2, ZNF501, GLIPR2, EIF2B4, CBLN2, TIMM50, CENPA, MCM5, SLC29A1, SMC6, TRAIP, DBF4, EIF1AX, C4orf46, ARHGAP19, SUV39H2, PLK4, CCDC138, HMMR, ZNF180, TEX30, PRP4K, SENP6, SLC25A16, RAB13,
UTP4, TOMM40, ARL6IP6, CACNB3, ERCC6L, PLEKHJ1, NSUN2, KPNB1, RBM14-RBM4, OSBPL11, HTATIP2, EHBP1, THSD8, CASP8AP2, RNF41, PPP2CB, NEK2, GPX1, RDH13, ILF3, PTGES3, TUBGCP3, YTHDC1, SPG7, RAD54B,
BIRC5, RAB6C, SH3BGRL, CDK2AP1, ASRGL1, SOAT2, PAPOLG, FGD4, LMNB1, TCOF1, PRPS1L1, AADAT, SAAL1, RUMY4, EIF4EBP1, HJURP, UTP6, SELENOP, CNOT1, CDKN3, BEND4, NUP205, SMARCD2, NDUFS8, ZNF845,
NDUFAF5, CUTC, ANP32A, UGT2B10, GTF2A1, AKIRIN2, PCM1, GSTCD, LFNG, DDX10, NOLC1, MGST1, SACK1D, PMEPA1, RRM2, CTSO, TLCD5, DDX46, FAM78B, CNN2, MCCC2, FADS2, CHD1, TOE1, EMP2,
WDR33, RAD51, ARL10, AGPAT5, LRIF1, NEDD1, CHCHD4, IGF2R, TBC1D1, TUBGCP4, SIRAL1, TPX2, C21orf58, ARHGAP8, FHDC1, GALP, HMGB1, LRIG1, ZNF93, DDX1, SKA2, PTCD3, CDH26, XPR1, CCNC,
RACGAP1, LUC7L3, CLPB, KARS1, SPC25, INCENP, EXO1, HNRNPD, IMMP1L, PARPBP, TUBB, ZNF551, SMC4, MAD2L1, PRADC1, HAX1, APRT, HGH1, NCAPD2, EPHA7, KDM5D, HASPIN, ATL2, MPHOSPH10, SF1,
SCCPDH, MARS1, PCDH20, DPP3, GLRX3, ISOC2, RUNX1, EMC8, SAP130, PAXX, STEAP1B, DUT, HIF1A, BOP1, R3HCC1, PCNX2, NUP50, DCTN6, BRIX1, SSX2IP, ATP5F1B, NUF2, TMEM183A, TRIM24, POLR2D,
SLC37A4, BCCIP, FIGNL1, MGME1, STMN1, RARS2, NT5E, FBF1, EMB, KIF24, TMEM18, ARCN1, PPY, BOLA3, ORC3, FANCG, COQ3, KNTC1, NCAM2, CPSF6, SNRNP25, RRP1B, TRIM36, ZNF326, CDK5RAP2,
WRAP53, GTF2E2, SKA3, MAGEA10, SYCE2, IFI44, NFIB, ZNF367, PIH1D1, STIP1, SACS, SNRNP200, ORC6, NCBP3, RGPD5, TPM1, EXOSC2, EML4, RAB11FIP1, WWC2, BUB1, TRMT11, ASCC3, H2BC13, KNSTRN,
ORMDL2, ZNF728, SLC35F5, UGT2B28, RLIG1, PRMT5, SINHCAF, DHX15, ZNF207, SIVA1, EEF1E1, USB1, YBX3, TRIP4, CPSF7, POTEI, OTULIN, RRP9, POLR3B, DIAPH3, SRSF1, NSD3, KRI1, HES2, NUP107,
PTPN11, CLN6, ZNF385B, MVK, CNTN5, TP53I3, USP43, PTMA, CHTF18, CHAC2, TFPI, KAT6A, EBNA1BP2, ERH, GADD45GIP1, RRP15, PARP1, VSIG10, RPL7L1, POLR1G, NCOR1, H2AX, PUS1, DPF1, PHF14,
CCAR1, STXBP4, PCDH7, HELLS, PTPN21, TCF19, HMGB2, CAB39L, ADH1C, APOO, HSBP1, ACOT9, NLRP2, DEPDC1, VTA1, NUP85, VPS29, CCT3, BATF3, POLD2, LSM8, SKA1, PDLIM5, ADARB2, ATP23,
COX10, INTS10, RFC4, PRPF31, WDR62, ST6GALNAC1, GGH, AKAP5, DSC3, NUP35, CNOT7, DDX39A, ZNF502, SF3A3, MTHFD1, C6orf132, TSFM, HIVEP1, FAM111B, UBAP2L, METTL21A, ZNF695, CENPU, CDCA7, EXOSC10,
ARHGEF39, FANCD2, PSD3, STK17A, METTL8, R3HDM1, CAND1, PRPF3, RDH10, GPR158, DHFR, TAGLN2, SDE2, NAE1, LLPH, MDC1, ZNF880, LSM1, DDX54, RAD18, ECT2, MYB, SMC5, KTN1, ESRP2,
DENND6A, KIF1C, JAG1, NDUFAF8, EIF5AL1, PRXL2C, COX8A, RBL1, ZNF202, UGT2B17, GTF3C6, GINS4, AURKA, IGFLR1, NRBP1, OSBPL8, RHNO1, CEP152, COPS3, SIPA1L1, PI4K2B, H2BC5, CHMP1A, RIMS1, CEP55,
CYP11A1, TICRR, H2BC21, ECPAS, KIF20A, H1-5, MRPL18, PAICS, SLBP, MTX1, RECQL, ABCC4, OTUD7B, SLC25A5, CENPN, CCT7, GTF3C2, GOLGA7, USP9Y, MAF, DENR, AFF3, MT2A, H1-4, ITGB1BP1,
BAZ2A, VASH2, RORB, NUP62, PMF1-BGLAP, TNPO3, DCPH1, TTI2, ADAM18, KDM2A, TCF7L2, NOP58, TBL1Y, QRICH1, GNPNAT1, ABCB10, NUDC, FYCO1, EMG1, HDDC2, STK24, ZFHX3, PPP4R3B, TEX261, MCM10,
TARDBP, ZNG1F, RAB4A, DDX39B, ARIH2, TAF15, UQCC2, BAZ1B, UTRN, POLR2G, DDX5, RTKN2, PRMT1, NDUFC1, ITPR3, ZNF638, IKBKB, MTUS1, UBE2L3, EIF4G2, SNRNP40, H1-6, DNMT1, KASH5, C18orf54,
LIN7A, CS, H2AZ2, TTK, BZW2, POC1A, PRR15, DIMT1, RALYL, TTC6, DHODH, GJD3, ARHGAP11B, CDC42EP2, NUP93, SLC39A14, ITSN2, DDX23, VRK1, LDLR, ZNF254, PLIN4, ETV1, MPHOSPH9, NUP98,
FAM86B1, RSRC2, H2BC18, LRRC45, MLPH, UBE2E3, MXD3, PGM3, PTS, HNRNPDL, TUBB4B, NRAS, ROBO1, SMG5, ACIN1, FOXRED1, PTPN18, NR2F2, IGF1, RARB, MBOAT2, METAP1, TUBA1C, SMTN, ADAM9,
RMDN1, SMC1A, USP14, POC5, L3MBTL3, ZNF124, EZH2, RAD51AP1, MTG1, ACOD1, DSN1, LIMS3, NSRP1, ZNF678, GABPB1, ACSL3, WT1, PA2G4, C2orf72, KIF4A, LYPLA2, SMC3, POTEB3, LRR1, RBMXL1,
RNF26, COQ8B, PPAN-P2RY11, RNF8, THOC1, CENPI, E2F8, CMAS, UTP20, USP32, ASH2L, POLE2, RFC2, RPS6KB2, SARNP, ALPK2, LMNB2, LCOR, SLITRK6, KCNH8, PWP2, CHAMP1, TBC1D30, TERT, CFAP221,
LCLAT1, TMSB15B, ANAPC1, ERFE, DHX38, KAT5, H2BC15, GINS2, HIKESHI, PPP2R1B, TAC4, GRWD1, LBR, SNRPA, TLL1, STARD7, MT1G, SRFBP1, MDN1, MRE11, MARCHF3, CHCHD3, TFB2M, ZNG1C, PRKCD,
NABP2, HMBS, HERC3, SPA17, HMGA1, MFSD2A, BAHCC1, MMP16, CDT1, CKS1B, ZW10, NCAPH, NAV3, RBPMS, DUS3L, PNKP, PRELID1, RPS6KC1, GEMIN6, TRA2B, ZWILCH, UNG, LEO1, ESPL1, TUBB2A,
PARP11, NOP14, PSD4, NBEAL2, LARS2, PITPNB, MCM4, HAUS5, PAFAH1B2, ERI1, MAGEH1, PLCB4, TFDP1, TAF1L, TXNL4B, OR6B1, SOD2, GPAT4, ANKH, ZNF253, NOC4L, SFSWAP, CIP2A, ENTREP3, TDRP,
SSRP1, MYLK3, PPP1CA, CD2AP, AKAP7, AMMECR1, STRN, HSP90B1, THOC3, ELOVL7, ADGRG6, ATAD2, SLC25A2, APEH, ATOSA, RDM1, DOK1, FUOM, FBXL6, EIF1AY, PCDH11Y, HNRNPU, RUVBL2, RCE1, POLD1,
TNFAIP8L2-SCNM1, SF3B2, HDX, NFE2L2, PKMYT1, TMPRSS2, U2AF1, RNASEH1, MAP7, DHRS2, ODF2, PLPP5, RFC3, RNASEH2A, RMI1, IMPDH1, SRMS, TK1, NAP1L1, PTPRR, LEPROTL1, SMAD6, CDC6, ADRM1, HMGB3,
FANCE, FNBP4, TRDN, YIPF4, ENDOD1, ARPC1B, MMACHC, HIRIP3, WDR43, ZNF850, THRAP3, GGCX, SNRPA1, BRD8, CRYZL1, MIS18A, TUT1, TTPA, COTL1, NCAPG, ZBTB24, ZNG1E, IMP4, DNAJC9, FAM217B,
SLC39A4, RFC5, FYRD1, SGK3, EFTUD2, CENPM, RUMY1, FBXO21, FANCL, H2AZ1, NCOA5, EMC9, C2orf76, SGO2, RAB1B, STIL, E2F2, CCNB2, H2AC25, PSMG1, RAB3GAP2, ING3, MYO5C, XNDC1N, SLC25A15,
MTHFD2, ARG2, PDCD11, UBALD2, ID4, GPN3, MEMO1, PDE9A, SNRPB, SMIM19, ZNF83, GNL2, ACTR1B, UBE2C, CCNE1, MCM7, UPF2, PRRC2C, SF3B4, KCND2, KCNJ3, ARHGAP32, ORC5, TAOK3, RAB3B,
EED, RAI1, WDR18, RBM10, CEP78, SRSF7, SLC35G1, PELP1, NAA15, ILF2, H2AC19, FTSJ3, NCAPD3, CDC20, HAT1, ELP5, AP2S1, MRPL51, H2BC17, SUPT16H, MAP3K20, MELK, RNF144A, SF3B5, BAD,
SLC45A3, SRSF10, SLC4A1AP, TCP11X2, DEGS1, METTL13, PSMC1, EPHA2, ADAM7, KIF18B, FANCA, SLC25A13, GEN1, SNX4, VCY1B, STAMBP, GCSH, BRCA2, NKTR, TRMT112, MIS18BP1, NXF2B, EXOSC3, H2BC26, GAS2L3,
SLC39A9, NDUFAF4, PRSS16, PSIP1, CACYBP, CENPX, RTKN, H2AJ, TSLIG3B, CCT4, RNASEH2C, DCLRE1B, SNRNP27, DMAP1, TUSC3, FAAP24, GAMT, NMT1, UGT2B11, MRPL37, CCDC34, MALL, PCLAF, PARL, VRK2,
FANCC, LYRM7, CACNA1H, DNA2, CTU2, FAM13A, DDHD2, NDUFAB1, CGGBP1, HAUS8, MBTPS1, ID1, DCUN1D5, MRPL30, TUBG1, PDXDC1, RAD51C, PTGFR, SMIM31, RUSC1, ZNF347, BLM, REXO5, TEDC2, ZNF66,
SRSF2, SYTL2, COPRS, PAM16, PPP3CC, SGO1, PTBP3, CDC5L, CHMP7, SELL, NUCKS1, SSB, RGPD6, CTDSPL2, DEF8, GMNN, NOP2, SAFB, PLK1, PIF1, NCAPH2, FOXRED2, ZC3H15, USP5, SPECC1,
FOXM1, DSCC1, ENTPD4, LPAR3, DLGAP3, EEF2KMT, H2AC4, TAX1BP3, SLC44A2, UGT2B15, LUC7L, TRA2A, BAG4, TRAPPC2L, RASSF3, TCP1, CMC2, CENPS-CORT, TIMM10, CDCA3, KIF14, MND1, MT1X, ADGRF3, MCM6,
PSMB1, MTFR2, CCDC74A, MFHAS1, SRSF5, MCUB, SF3A2, GMPPB, ASF1B, GINS1, BOLA2B, H4C15, TPR, LIMS1, LYN, PPIH, SLC4A7, DYNC2I2, POLR1F, PPM1G, SCYL1, GPX8, GRIK5, SPC24, SHLD2,
HENMT1, H2BC14, MEIS1, CNTLN, ACTL10, ATP6V1B2, DPYSL5, NKX2-1, H2AC14, CCDC15, TOP1, FBXO28, ARID2, WDR4, S100PBP, PCNA, PSMD8, CRIM1, KHK, SLC27A6, STK17B, RANBP1, TACC3, LRPPRC, XRCC3,
MUSK, ALKBH2, CDK10, CDC25C, SRSF3, DDC, ZNF273, ATAD2B, DERA, MTIF2, ID2, HNRNPC, KLF5, GALM, MTHFD1L, ZNF518B, DNAJC5, CEBPZ, NUP160, POT1, APEX2, GCFC2, PEG3, H2AC6, DNAJC11,
DLGAP5, IL1A, VPS72, ATAD5, PSME4, NAXE, SLC40A1, NEIL3, DDX55, NLN, GLMP, SIN3A, NUDT1, VDAC3, CREB3L4, NAA40, HAUS1, CDC42SE1, H2AC20, KIF20B, PRIM2, RBM19, RPS4Y1, FNTA, PROSER2,
NUSAP1, KDELR3, NR2F1, GTSE1, POMK, VARS1, NDC1, SLC25A10, GPATCH4, RAB33B, TMTC2, DHCR24, SRGAP2B, MEA1, PSMC3, CCDC124, GMCL1, CPAP, AAAS, MCTP2, LYRM2, PSMC3IP, YTHDC2, BRDT, CPNE3,
MTERF4, ALDH16A1, KLHL1, APOBEC3B, CPSF3, GRIN3B, CWC22, POLK, NASP, SPAG5, ACTR2, NUP88, CKAP2, TCAF1, MAK16, GMPS, WDR76, EWSR1, ARPC3, NEFH, SRRT, XRCC5, ABCF1, SHROOM2, ZC3H18,
BLOC1S1, TIPIN, EIF2S1, DHDDS, H2BC12, TANC1, TDG, SLIRP, PDSS1, ASAP2, ZNF100, ZNF737, CHRM3, MSH2, PNPT1, ASF1A, HDIP1, ERI2, LSM2, CHAF1B, ACTL6A, IPO4, HSPBP1, TOPBP1, H2AC21,
PPP2R3B, RIPOR2, CAMKK2, TES, XRCC6, CDCA7L, MSTO1, HNRNPA2B1, SDF2L1, USP1, TADA2A, NUP188, HOMER1, NBPF1, C3orf38, CPT1A, NOL12, MTA2, NCOA1, AURKB, HNRNPM, DSEL, MRPS18A, MRPL41, MSH6,
CDC7, KATNA1, TCIRG1, H2AC12, WTAP, DDX11, LSM3, PBK, HEATR1, CEP43, EIF2AK2, USP28, TIMELESS, ZNF738, ADI1, TCERG1, NCAPG2, RPS6KA6, POLE, HMG20B, CHEK2, CDC25A, ZNF300, POLG2, PEX10,
MRPL9, SNRPD2, SPDL1, ZNF107, MAPK6, GLDC, CCSAP, BAZ1A, NUMB, UAP1, DBNDD1, MRPL11, HPGD, SNRPE, CEP295, ANP32B, H3C7, LIN52, XPO7, C1orf35, STEAP2, TUT7, HAPLN1, PNN, RBFOX1,
YOD1, IFT25, PSMD14, VARS2, ZNF85, ZDHHC12, ANKRD39, SNRPG, CEP128, RPA3, PPFIBP2, MXRA7, PPP1CB, RAD9A, CDCA2, E2F3, LTV1, ZNF530, SVIP, FHIP2A, KIF15, THRB, G2E3, PIP5K1A, SUDS3,
PDIA5, U2AF2, ZNF714, SLC43A1, USP37, PINX1, ANAPC15, GUCY1B1, MLH1, PERP, SNED1, PKP3, SLC5A6, ZFY, PDE12, MAGOHB, SHCBP1, POLD3, PSMD7, E2F7, FLAD1, WDHD1, MAP4K4, SART3, ACTR3,
MRPL19, DNAJC22, PCDH18, DSG2, RDX, KIF2C, TP53I11, EXOSC8, EZR, SFPQ, MON1B, TMEM160, GTF2H5, ZFP36L2, XRCC2, NEFL, NOL11, CDK2, BCHE, CENPW, RANBP2, KIF11, DHX16, RPAP3, DESI2,
EIF5B, MCM3, RAN, CCDC157, QRSL1, PUM3, KIF23, TUBA1B, SLC36A4, MCPH1, MRPL14, ZWINT, EFR3B, SEC14L3, KIFC1, TIA1, KNOP1, DDX3Y, SRSF6, MASTL, PPP2R3C, YEATS4, PLEKHG3, PSMD1, EIF3C,
MCM8, GPR19, NHLRC1, ZNF528, POTEE, COASY, CCDC74B, KCTD9, KIF22, TDP1, CALM2, CDCA4, CROT, SFT2D1, CCDC112, INTS4, MMS22L, WBP11, PRIM1, SNRPF, TOP2A, PER1, IQGAP3, YWHAQ, SLC25A33,
COX11, PDE10A, OSBPL3, CDCA8, HYPK, NOTCH2NLB, DDX18, LARP4, PSMB2, DRAP1, NMU, TMEM100, STK26, EIF1AD, CRYM, MTCL2, HOMER2, UGT8, SMPD4, TUBA3D, POLR3K, HERC6, CENPO, UBXN2A, DYNC1LI1,
BCAT2, SORBS3, PKP1, MTFP1, HES6, NUDT8, DDX56, NUTF2, KIF21A, SASS6, PAK1IP1, STK39, CKAP5, KLHL20, PRRG4, CHEK1, UBE2N, H3C13, AP3M2, TSPAN17, DONSON, NDC80, C11orf98, MKI67, DNAJC2,
ARL4A, DTYMK, TMEM237, IWS1, UTP15, DHX37, DPAGT1, AREG, ZNF888, BRIP1, RBMX, ELOVL2, CCT6A, SLITRK3, HNRNPAB, SORD, CDC45, CENPL, TMPO, SPRED2, TP53RK, PLAAT3, DNM1L, BTG3, ZBTB16,
STAT3, TXNDC9, CNIH4, CCDC86, CNOT9, HOXC12, RFWD3, RAD54L, PREB, IFITM2, LIMCH1, TRIP13, CDC23, MTOR, PDIA6, NLGN4Y, BRCA1, FKBP5, PRR11, PTBP1, UBE2T, MARCKS, RHOT2, ACACA, LAMA1,
DLAT, HRAS, NOSIP, TONSL, CENPK, DEPDC1B, EEA1, SRRM1, C5orf34, PTRHD1, TPM3, LTBP3, SLC30A4, KIF18A, DRC4, FANCI, PGM2, PRDX5, SMURF2, EPHA6, BCL2L12, MPC2, POLR3D, C11orf24, DTL,
CENPH, CLPP, SART1, SLC19A1, H2BC11, MIPOL1, UBQLN2, PWP1, NDUFA6, EPHA3, AUNIP, NEMP1, NCBP1, MARVELD1, GTPBP4, TROAP, UBE2S, DDIAS, CHRNA2, POLA2, TNFRSF10B, XPO1, MIOS, LDHB, WDR72,
TTC27, TAF1B, PIMREG, CCDC25, H2BC3, AATF, SLC20A2, VPS4A, DCTN1, UBR7, SLAIN1

Study: GSE258991
